# Sivelestat (sodium tetrahydrate)_SW 1271

Organism: Homo sapiens
Source: Harmonizome dataset Tahoe Therapeutics Tahoe 100M Perturbation Atlas
Set type: drug perturbation
Association: gene-drug perturbation associations by differential expression of gene following drug perturbation
Measurement: gene expression by RNA-seq

Sivelestat (sodium tetrahydrate) perturbation in SW 1271 cell line (Tahoe Therapeutics)

Increased expression (100):
GAPDH, LDHA, ZNF292, ERO1A, TOP2A, NUP58, HSP90AA1, PABPC1, SMYD3, NAMPT, PKM, RBM39, HSP90B1, HNRNPA2B1, CENPF, ENO1, SETD5, BIRC6, UBR5, YAP1, CEP250, TPX2, DERA, GOLGA4, OXSR1,
HELZ, TRA2A, SPAG9, ABL1, COPB1, ANKRD28, SLC2A3, HOOK2, SREK1, NFAT5, TMEM123, POLR2A, TRIO, WAC, SPTBN1, LOC112694756, CHD1, DIAPH3, TXNRD1, ECT2, FNDC3B, RBPJ, CKAP5, KMT2E, BRAF,
PPP6R3, PJA2, YWHAZ, BIRC3, CLTC, TBK1, PRKDC, TBL1XR1, DSCAM, TOP2B, NPM1, NFE2L2, CANX, ZMYM2, NBAS, PHF21A, PCBP2, ZFAND3, ZBTB10, PICALM, SEPTIN2, KIF5B, HILPDA, COG5, ANLN,
CUL5, NR1D2, MSN, MYH9, PHF20, SYNCRIP, ARHGEF12, TNRC6B, CRIM1, PDE4D, COG6, NAP1L1, KLHL24, CUL3, RAD23B, JMJD1C, RARS1, ANXA5, RPLP0, BABAM2, TRIP12, MBNL2, SEC23A, ARIH1, AHCTF1

Decreased expression (100):
HMGA2, TMSB10, TPT1, ZC3HAV1, ANGPTL4, SERPINE2, PRR16, SLC25A37, RIGI, VIM, ITGA2, DST, AKAP12, ZBTB20, RAI14, PCED1B, MT2A, GPC5, PNRC1, CD44, PODXL, CD55, IGFBP3, COL5A1, PRSS23,
PHLDB2, SDC4, KCNMA1, SIPA1L3, TIMP1, BTG1, NT5E, ARHGEF28, RPL19, PMEPA1, SERPINE1, MYO9B, SPOCK1, SLC38A2, SVIL, SDCCAG8, MAP4K4, FTH1, STXBP1, ZC3H12C, NALCN, PLOD2, S100A10, CAVIN1, PRG2,
FMN1, HLA-B, IGF2, STXBP5, MTHFD1L, AHNAK2, ZFHX3, LRRFIP1, PLEK2, RIN2, FNDC3A, FAM177A1, HLA-C, NPAS2, GALNT10, CCND1, SH3KBP1, SMURF1, PDCD6IP, KLF3, SLC35F3, LPP, CAMK4, RPS6KA2, THSD4,
NAV3, DCBLD2, THBS1, BRIP1, RPS14, JUN, RPL9, NRG1, OASL, MYO10, SNED1, TBCA, SASH1, ZBTB7A, EGR1, ITGA3, PITPNC1, BICD1, DIP2B, RPS27A, MARCKS, BMPR2, ANXA2, NLK, JAK1
